Messenger Diabetic Nephropathy Rosiglitazone GSE139987 1
Mus musculus, Enrichr library RNAseq Automatic GEO Signatures Mouse

Study: GSE139987
Set type: genes differentially expressed between conditions of a GEO RNA-seq study

Up-regulated or higher (250):
9130008F23Rik Abca13 Abca7 Abcb1b Abcc1 Abcc4 Acacb Acat3 Acnat2 Acsf2 Acss1 Acss3 Acvr1b Adgrg1 Adgrl1 Adra2b Akr1c13 Aldh1a1 Alms1-ps2 Angptl4 Ano3 Anxa6 Aph1b Apob Aqp6
Arhgef17 Atp2b4 Atp4a Atp6v0d2 Atp6v1b1 Bag4 Bcar3 Bcl9l Bhmt C3 Cadm4 Cadps2 Calb1 Casz1 Ccdc9b Cdk18 Cdkn1c Cfap69 Chrdl2 Cited4 Ckmt1 Clcnkb Clu Col27a1 Cpeb3
Cry1 Cry2 Crybg2 Cwh43 Cpn1 Cyp2d22 Cyp2d26 Cyp4a10 Cyp4a14 Dclre1b Defb1 Dhrs7l Gpt Dusp1 Efhd1 Endou Entpd1 Hlf Epb41l3 Epha2 Epn3 Esrrb Etnk1 Exph5 Fbxo44
Fgg Fkbp5 Flvcr1 Folh1 Foxi1 Foxo1 Foxo3 Frmd4b G6pc1 Gal3st2b Gc Gldc Glud1 Glul GM10794 Gm12451 Gm5697 Gpat3 Greb1 Gsto1 Gys1 Hacl1 Hebp1 Heph Herpud1
Hif3a Hk1 Hmgcs2 Hrnr Hsd11b2 Ifitm2 Il33 Inpp5a Inpp5b Irs1 Isyna1 Kcne1 Kcnj10 Kcnq1 Klf13 Klhl3 Krabd3 Kynu L1cam Lama5 Lamc2 Lbh Lonrf3 Lpar3 Ltbp3
Man2a1 Maob Map3k9 Mast3 Mb21d2 Megf9 Mgat4a Mgll Mgst1 Mlxip Mpzl2 Mt1 Mt2 Myo19 Myof Nat8f5 Ncoa4 Ndrg1 Nectin1 Nkain1 Noct Npl Npnt Nt5dc3 Nuak2
Oat Osbpl5 Pck1 Pde4d Pdk1 Pdxk Per1 Per2 Pgam2 Phactr1 Piezo1 Pkdrej Pklr Pkm Plekhg5 Plk3 Plppr1 Potefam3a Ppara Prkag3 Rhbg Rhcg Ripk4 Rorc RP23-99L5.2
Rps6ka1 Rptn Rusc2 S100g Sack1g Scnn1a Scnn1b Scnn1g Sec14l1 Sec16b Selenow Sesn2 Sgk1 Spp1 Sik1 Sipa1l2 Slain2 Slc12a3 Slc13a2 Slc19a1 Slc25a25 Slc26a4 Slc27a1 Slc2a4 Slc2a9
Slc43a2 Slc45a3 Slc4a1 Slc4a9 Slc5a10 Slc5a12 Slc6a8 Slc8a1 Slco1a8 Snta1 Sptbn2 Srcin1 St14 Stim1 Sulf2 Sult1a1 Sv2a Svopl Tacc1 Tagln2 Tanc1 Tchhl1 Tfcp2l1 Thbs1 Tmem213
Tns2 Tob2 Trak1 Trpm3 Trpm6 Trpv5 Tsc22d1 Tspan7 Ttn Ttpa Txnip Ucp2 Ugt1a1 Ugt1a10 Ugt1a2 Usp2 Utp20 Vamp2 Vsig10l Wdr91 Wfdc2 Wnk4 Wsb1 Zbtb16 Zfp970

Down-regulated or lower (250):
Ido2, Htra1, Slc9a8, Abhd3, Tmem150a, Aplnr, Fgf1, Azgp1, Pzp2, Reep5, Eci3, Sema3c, Slc22a26, Ggct, Itgb6, Ca4, Galnt7, Ces1f, Abhd2, Khdrbs3, Fmo5, Depdc1b, Smarca2, Ptpra, Myo5a,
Mep1a, Hsd17b11, Gm4952, Ces2c, Ca3, Snx7, C8a, Slc22a28, Tmppe, Nxpe3, Cdr1, Slitrk6, Osbpl3, Pdia4, Stbd1, Prdm1, Erc2, Wdfy4, Cyp4a12a, Gpr137b, Adh1, Npr3, Tspan5, Wwp1, Plau,
Mapda, Ehhadh, Nceh1, Cyb5a, Tmem229a, Gjb2, Clic5, Lap3, Ace, St8sia6, Abcc9, Herc4, Eif1ad3, Slc17a3, Acot12, Dock4, Lcp1, Me1, Akr1c18, Erich6b, Macrod2, Rars2, Hsd3b2, Bdh1, Mfap3l,
Napsa, Csf1r, Zfp937, Sec14l3, Sod1, Crot, Ugt3a1, Snap29, Ivd, Reps2, Npm3, Aldh3a2, Lbr, Aqp4, Rlf, 1110032F04Rik, Hnf4g, Cldn10, Spsb2, Slc22a19, Slc6a9, Mef2c, Pecr, Pdk3, Kap,
Slc22a2, Keg1, Rab11fip3, Mpv17l, Gmpr, Slc6a15, Ldhd, Chrdl1, Slc7a13, Ppic, Lpgat1, Tpk1, Cckar, Acp5, Tcaim, Exoc6, Cd36, Ugt2b38, Snx31, Slc22a12, Dpp7, Slc39a10, Chst7, Entpd4, Sucnr1,
Cyp7b1, Pdgfd, Lama4, Pdzrn3, Lypla1, Ccser2, Selenop, Glb1, Ube2e1, Hltf, Atp11a, Slc25a21, Plxnd1, Ugt2b37, Cadm1, Timd2, Degs2, Cyp51, Etv1, Frzb, Zfp442, Ccdc91, Prkd3, Znrf2, Acat1,
C1qtnf3, Sap30, Cd209a, Entpd4b, Cndp2, Slco1a1, Col19a1, Pank1, Them7, Mien1, Ghr, Hykk, Oxct1, Acy3, Nap1l1, Bcat1, Adgrl2, Slc46a3, Med28, Slc60a2c, Mogat1, Cbs, Hsph1, Mme, Tmtc4,
Zbtb44, Ugcg, Eif1ad7, Slc22a30, Cd55, Far1, Met, Pcdh7, Cers6, Gas2, Agps, Hexb, Slc22a7, Pals2, Parp8, Vill, Serpinf2, Gsap, Sugct, Csad, Adhfe1, Dnaja1, Gcnt1, Akr1c14, Alox15,
Proc, Ubiad1, Phkb, Slc39a8, Ugt3a2, Igf2bp1, Slc9d1, Idi1, B3galt5, Apln, Ctbs, Trdn, Mtrex, Emcn, Cyp4b1, Pi4ka, Galnt1, Mep1b, Dhx29, Coasy, Med14, Slc22a22, Cpe, Cyp2a4, Rasgrp3,
Col15a1, Ost4, Ankib1, Gclm, Cyb5r3, Dnajc22, Ggt1, Slc12a2, Spats2l, Klhl9, Cpox, Tmigd1, Esm1, Acsm2, Ces1g, Amacr, Ccdc6, Evc, Golm2, Acsm3, Ldc1, Galns, Cyp2j13, Lpl, AI481877
